# LJP008 HCC515 24H-mocetinostat-10

Organism: Homo sapiens
Source: Enrichr library LINCS L1000 Chem Pert
Set type: genes differentially expressed after treatment with a drug or compound
Resource: https://clue.io/

Up-regulated or higher (108):
ACSL3 ACTN1 ADIRF AKAP12 ALDOC APOC1 AQP3 ASMTL ASS1 ATF3 BASP1 CCDC92 CCNA1 CD36 CD52 CDH3 CDKN1A CERS6 CFD CHPT1 CIRBP CKB CLGN CLIC4 CNN1
COL1A1 COTL1 CTSB CTSL CXCL12 CYP1B1 DNAJB1 EDNRB EGR1 ENO2 FABP4 FBLN5 FHL1 FKBP1B G0S2 GAL GARS1 HEXB HLA-DQA1 HMGCS1 HOMER1 HS2ST1 HSPA6 ID2 IER3
IFI6 IFIT1 INHBB ISG15 ITGB2 KDELR3 KLF4 LCN2 LGMN LPIN1 LTBP1 MAN1A1 MARCKS ME1 MMP7 MSX1 NOTCH2 NQO1 NR4A3 PCSK1N PHLDA2 PLA2G15 PLIN2 PLPP3 PPBP
PRAF2 PRKACB PRUNE2 RBP4 RCAN1 RGS10 RNASE1 RNASET2 RUNX3 S100P SATB2 SERPINF1 SLC2A3 SLIT1 SOX9 SQSTM1 SRPX STC1 STXBP1 SULT1C2 SYT17 TIAM1 TIPARP TMEM158 TMEM45A
TPP1 TPST2 TSC22D1 TXNRD1 UCHL1 VWA5A WFDC1 ZNF331

Down-regulated or lower (82):
MCM7, CPB1, PCNA, HDGFL3, NUP62, SLC35F2, H2BC8, MCM3, GINS2, RPS4Y1, EIF5A, SF3B3, SMC4, P3H2, SORL1, IGLV2-23, ESPL1, SUV39H1, IGHM, GUSBP11, TP53, TYMS, USP1, RIN2, POU2AF1,
CCNA2, NFKBIA, FEN1, IGLJ3, RRM2, ZWINT, CALR, S100A2, RRM1, GEMIN4, SLN, IGFBP7, RPL10, KRT13, FBL, NIBAN1, MELK, MINDY1, TOP2A, IFI16, IGKV4-1, TFPI2, MYCBP, PCLAF, MCM2,
CDC25A, DDX3Y, TIMM17B, CSE1L, COBLL1, AUTS2, POLE3, DNAJC9, JADE2, DTL, USP13, POLE2, CDK1, KLK11, SNRPB, HMGB2, MCM5, IGLL3P, XBP1, PLEKHM1, DLK1, TCERG1, CAPN1, KIF16B, DCK,
EIF1AY, RACGAP1, GRWD1, TSPAN8, IGLL1, SPRY2, GINS1
